# Cell-essential genes in CT26

Organism: Mus musculus
Source: BioGRID ORCS
Library: mTKO (mouseTKO) (CRISPRn, knockout, Cas9)
Format: Pool, negative selection
Genes scored: 19466
Analysis: BAGEL
Hit criterion: Score.1 (Bayes Factor) > 5.0
Study: Lawson KA (2020), PMID 32968282

Hits (2141):
Tubb5, Cad, Dbr1, Wdr73, U2af1, Ppan, Cse1l, Nedd8, Cct4, Ccnk, Sod1, Txnl4a, Cenatac, Topbp1, Utp23, Bcs1l, Pafah1b1, Wdr33, Chek1, Vcp, Eif3i, Napa, Slc7a6, Tubg1, Smu1,
Abce1, Rack1, Ears2, Dars2, Pcna, Mcm7, Atp6v0c, Polr3h, Ints11, Dhdds, Gtpbp4, Hsd17b10, Pnpt1, Hars1, Atad3a, Dohh, Pyroxd1, Etf1, Cct8, Rangap1, Rpe, Sf1, Gfpt1, Rac1, Banf1,
Eif5, Pcid2, Pfn1, Uba1, Rps3, Dkc1, Hmgcs1, Fasn, Bub1b, Fen1, Ggps1, Mre11a, Paics, Adsl, Isg20l2, Dync1h1, Thg1l, Polr2h, Nop58, Cpsf2, Ybey, Eif2s3x, Txnl4b, Pold3, Ncbp1,
Rps14, Zfp407, Ddx10, Rad9a, Rae1, Dtymk, Snrpg, Actl6a, Top3a, Polr2c, Polr3c, Psma2, Arf4, Cct3, Supv3l1, Nup160, Rpia, Gcn1, Cfap298, Emg1, Exosc5, Oip5, Brf1, Wdr18, Urb1,
Spc24, Polr2i, Erh, Krr1, Ruvbl2, Nol9, Ubtf, Cenpn, Ppat, Polr1d, Prpf38a, Gpn3, Psmb6, Gmppb, Yars2, Tamm41, Sf3a2, Ubl5, Mad2l1, Exosc7, Eif6, Tsen54, Hspa9, Eef1a1, Eif2s1,
Snapc3, Ppcs, Phf5a, Tbca, Nae1, Prelid1, Psma4, Polr2l, Ssu72, Umps, Pgd, Efl1, Aars1, Dolk, Pwp2, Kdm8, Birc5, Ncbp2, Psma5, Scap, Mars1, Imp3, Cenpm, Ncapd2, Cfap20,
Hnrnpl, Ddx20, Hspd1, Ddx49, Mrps21, Tsr1, Dnajc9, Utp4, Skic8, Rbm22, Chordc1, Exosc2, Aldoa, Cdk7, Toe1, Prc1, Hdac3, Ppcdc, Supt16, Armc7, Lrr1, Ciao2b, Snapc5, Numa1, Rps7,
Ctps1, Yars1, Ciao1, Acly, Srsf1, Atp6v1b2, Nubp1, Rpsa, Rfc5, Eif2b3, Ddx54, Actr10, Ndor1, Rngtt, Cdc16, Ppwd1, Heatr1, Aqr, Keap1, Ddx56, Rpl10, Cct7, Ftsj3, Rpl13a, Psmb5,
Bud31, Wdr12, Rpa1, Dnajc17, Ercc2, Rpp38, Eif3g, Bub3, Dctn6, Rpain, Iscu, Ube2i, Rcl1, Atp2a2, Pggt1b, Trmt112, Copb2, Alg2, Lsm7, Preb, Sod2, Gmps, Actb, Arl2, Psma6,
Nat10, Eif3m, Gtf2h2, Nudt21, Isy1, Dctn5, Polg2, Tcp1, Psmd6, Nars2, Nip7, Rfc3, Qrsl1, Sptlc1, Naa20, Acaca, Mcm6, Slc38a2, Prmt5, Ddx55, Prpf8, Prim2, Psmb4, Mrpl4, Dhx9,
Eef2, Prpf38b, Tma16, Rbx1, Rps5, Ddx59, Nup85, Anapc11, Atic, Gins3, Xrn2, Dnaaf5, Oxsr1, Ppil4, Smc1a, Mrpl20, Ndrg3, Pdhb, Mvd, Alg1, Psmc1, Wdr82, Mthfd1, Cct5, Hnrnpu,
Prim1, Kat8, Slc3a2, Thoc3, Arpc4, Gtf2h3, Kdelr2, Rbm25, Dph6, Gpn1, Slc2a1, Psmb1, Clp1, Yju2, Rps21, Supt6, Kras, Trappc4, Hyou1, Psmc3, Cox20, Eif5a, Drap1, Tomm70a, Psmb7,
Snapc4, Atp1a1, Ufd1, Eif3f, Sbds, Fcf1, Psmc5, Cdk9, Fbl, Dhx15, Vps13d, Slc25a1, Pole2, Psma3, Gtf2b, Tbcb, Cdc73, Magoh, Haus1, Oxsm, Dhodh, Wdr5, Ruvbl1, Lsm2, Psmg4,
Ints1, Naa15, Polr3a, Pelp1, Atp6v1g1, Mrpl12, Utp15, Nol11, Gspt1, Cct2, Dcaf13, Rpl19, Dis3, Eif2ak4, Chaf1b, Mrps11, Ddx18, Tut1, Itgav, Mcph1, Sars1, Top2a, Sys1, Eif2b2, Pop4,
Rpl8, Haus5, Dhfr, Ogdh, Cops4, Naa25, Mrps30, Ykt6, Timm17a, Mrps24, Sdad1, Rps16, Snrpe, Atp6v1a, Rpp21, Copb1, Cars2, Tsr2, Psma7, Rpl14, Mvk, Ppp1r12a, Rpl28, Rad51, Sf3a3,
Phb1, Cinp, Exosc9, Rpl4, Rpl11, Nol10, Arl1, Xpo1, Cdipt, Prpf19, Prune1, Noc3l, Exosc4, Psmb2, Zbtb8os, Mybbp1a, Dph5, Eif2b4, Ube2m, Cdk1, Cnot3, Ss18l2, Pes1, Dtl, Snrnp25,
Dhx33, Naca, Copa, Tsg101, Tomm40, Pgk1, Trmu, Dsn1, Actr2, Mepce, Rpl10a, Gnl3, Kars1, Psma1, Uso1, Cstf1, Rnmt, Mtor, Xab2, Arhgef7, Tfrc, Nrf1, Pold2, Gtf2a2, Osgep,
Ppp1r8, Tbl3, Gart, Iars1, Gemin4, Smc3, Prmt1, Rfk, Pus7, Cenpa, Flvcr1, Rbbp6, H2az1, Nle1, Tango6, Cenpp, Qars1, Sec61a1, Polr1c, Tefm, C1d, Taf1c, Sap30bp, Mis12, Trmt10c,
Atp5f1a, Nup43, Prelid3b, Pak1ip1, Actr6, Rad1, Polr3b, Snrpd2, Ctr9, Eif3c, Gtf2h1, Orc1, Cox6c, Ints14, Rfc2, Mcm2, Rsl24d1, Gatb, Med20, Arfrp1, Ran, Sfi1, Luc7l3, Aasdhppt, Eral1,
Srbd1, Sacm1l, Mrpl45, Ddx1, Dars1, Mrpl17, Ahcy, Polr1a, Arcn1, Cenpw, Copg1, Rps19, Cdc26, Mrpl37, Ints2, Grwd1, Ecd, Rabggtb, Hcfc1, Slc7a5, Atp6v1e1, Ahctf1, Mrps2, Phb2, Kdsr,
Cul3, Ppp2ca, Nup214, Gapdh, Ddx47, Orc5, Rtf2, Mecr, Ndufab1, Eif4a3, Seh1l, Cpsf1, Rpl13, Copz1, Pars2, Lonp1, Mrps15, Eftud2, Mrpl47, Cops3, Utp18, Brat1, Cdc123, Polr1b, Wdr3,
Cyc1, Pmf1, Srrm1, Nelfb, Impdh2, Wdr7, Zfp207, Ctdp1, Rab35, Cdc45, Ppp4c, Vmp1, Mis18a, Nifk, Gins4, Adat2, Anapc1, Ptcd3, Nup205, Lsm10, Rcc1, Smc2, Sptlc2, Strap, Crnkl1,
Pgm3, Eif4e, Mettl14, Polr1g, Sf3b5, Gfm2, Sec22b, Kif23, Wdr74, Kri1, Rps2, Psmd4, Gtf3c5, Mcm4, Strip1, Letm1, Tpk1, Rcc1l, Ipo11, Spcs3, Nuf2, Ddb1, Urod, Fars2, Brix1,
Pdcd11, Rpl23, Cebpz, Dnaaf10, Ythdc1, Mrpl57, Ppp1cb, Sepsecs, Uhrf1, Knl1, Hinfp, Tufm, Rps11, Mcm5, Hemk2, Tfb1m, Rbmx2, Nsl1, Dpagt1, Taf6l, Mms22l, Hus1, Flad1, Aars2, Spc25,
Utp6, Fh1, Psmd1, Mtpap, Coasy, Mak16, Ints13, Sec13, Setd1a, Eif3b, Idh3a, Wdr1, Psmc4, Snrnp200, Slc25a19, Racgap1, Tbcd, Heatr3, Uba2, Mis18bp1, Med11, Txn1, Eif3h, Mrpl39, Dnajc2,
Nus1, Mrpl23, Ppp1ca, Rpn1, Pola2, Psmd11, Mtg1, Inpp5k, Mrps5, Cdc37, Snrpb, Gemin6, Nploc4, Snrpd1, Fxn, Tbp, Cdc5l, Kin, Trmt6, Nhlrc2, Rpl7a, Usp39, Mrpl15, Rpl18a, Ddx19a,
Farsa, Slc52a2, Zpr1, Dcaf1, Coa7, Ints3, Tardbp, Cdin1, Trappc5, Ppil2, Fbxo5, Upf2, Rrp12, Fdx2, Dynlrb1, Psmd13, Ddx24, Pmvk, Wdr43, Wars2, Cmtr1, Pmpcb, Txndc17, Sf3b3, Myh9,
Atp5f1b, Ndufs1, Shq1, Mrpl13, Terf2, Prpf6, Vps29, Rbm39, Armc5, Mms19, Prkra, Dgcr8, Mrps26, Uba3, Lsm3, Cdc27, Ercc3, Dnm1l, Slc7a1, Mrps14, Rpp30, Smc4, Rab7, Cope, Polr2g,
Slc35b1, Psmd7, Wdr36, Psmg3, Psmc6, Kansl1, Smg5, Polr2e, Eif4a1, Mars2, Adar, Tonsl, Clns1a, Rps20, Ndc80, Adat3, Bccip, Mtif2, Mettl16, Ngdn, Mrpl43, Rps12, Trmt61a, Exosc8, Trir,
Supt5, Tsen2, Gnb1l, Tln1, Hars2, Pgs1, Ipo13, Taf13, Tubgcp4, Mtch2, Skp1, Chmp7, Aco2, Nsf, Nol6, Rfc4, Trappc1, Eif2b5, Ppa1, Psmd12, Hscb, Rpl35a, Slc25a26, Uqcrc2, Iars2,
Pnkp, Paf1, Mrpl38, Nubp2, Lars2, Dmap1, Mrpl41, Polr3k, Mrpl44, LTO1, Tada1, Orc4, Sde2, Prpf4, Abt1, Lage3, Rpl24, Gnl2, Plk1, Dnm2, Prorp, Tti2, Kif11, Trpm7, Eif3d,
Sf3b4, Yae1d1, Kif18b, Thoc2, Pdcd7, Snw1, Mtg2, Ttc4, Slc31a1, Mastl, Mrpl3, Fntb, Bms1, Triap1, Rpusd4, Farsb, Ttk, Mrpl35, Hsd17b12, Scfd1, Smc6, Med14, Atr, Actr3, Mtrex,
Snrpd3, Aurka, Gars1, Ndufb9, Mrpl24, U2af2, Mrpl42, Mcat, Vrk1, Ndufs2, Rnf20, Snapc1, Ppie, Sco1, Ddx11, Ints4, Eif1ad, Supt4a, Tpi1, Uqcrq, Cpsf4, Ccna2, Bysl, Isca2, Mapk7,
Itgb5, Rpp40, Mrps12, Haus7, Ttc1, Snrnp40, Plrg1, Hypk, Pgam1, Rps9, Eif3e, Rrp36, Snrnp70, Smg7, Rpn2, Rpl7l1, Get1, Hsp90b1, Ndufb11, Aurkb, Ddx3x, Ttc27, Sf3a1, Nop2, Traip,
Tex10, Rps13, Med6, Upf1, Pabpn1, Tbce, Vars2, Ssrp1, Virma, Polr2d, Mocs3, Dr1, Hspa5, Cenpe, Bub1, Ckap5, Ints5, Wdr75, Polr2f, Vps25, Atp6v0b, Srp14, Magohb, Mdm2, Rpp14,
Thoc1, Dut, Ptcd1, Nudcd3, Rpf2, Mrps6, Tmem258, Ankle2, Cpsf3, Mphosph10, Ctcf, Taf5, Timm44, Ldha, Mdn1, Rps25, Pfas, Thap12, Sephs2, Hjurp, Mrps25, Arpc2, Trub2, Glrx5, Aurkaip1,
Rnasek, Cenpo, Trappc11, Get3, Timeless, Chmp4b, Rpl27, Atp5f1d, Csnk2b, Ugp2, Rad21, Dhx35, Sf3b6, Elac2, Clasrp, Iba57, Anapc4, Phax, Psmd3, Ndufs8, Gfm1, Psmc2, Gpn2, Lars1, Gins2,
Uxt, Aamp, Cenpi, Gins1, Dhps, Ndufa13, Cox4i1, Mrps18b, Bard1, Zbtb35, Lsg1, Mrpl55, Rrp7a, Ect2, Shoc2, Cenpl, Elp4, Mrps27, Cops6, Exosc3, Ttf1, Ap2m1, Sympk, Ccnb1, Bora,
Nfs1, Thoc5, Nars1, Lipt1, Las1l, Trmt5, Nelfcd, Ddx28, Hgs, Wdr83, Lipt2, Stx5a, Pstk, Eif2b1, Lin52, Timm29, Med8, Acad9, Uqcrfs1, Pfdn2, Dimt1, Polr1h, Yrdc, Tubgcp2, Taf1b,
Pelo, Srp9, Slc25a3, Noc2l, Ctnnbl1, Ppp1r10, Atp6v0d1, Rbm48, Utp11, Taf2, Dad1, Dhx16, Mettl3, Nup93, Eapp, Psmd8, Exosc10, Sae1, Usp7, Coq4, Mipep, Arpc3, Zwint, Arih1, Ndufa2,
Chmp6, Tars1, Pam16, Nmd3, Pik3r4, Tyms, Rpl27a, Rtf1, Sem1, Mphosph6, Hspa14, Pno1, Trnt1, Crls1, Cops2, Psmg2, Thap11, Spring1, Rrn3, Cstf3, Dmac2, G6pdx, Ndc1, Alg14, Mrpl48,
Ints9, Lsm11, Timm50, Romo1, Pkm, Tinf2, Mrps9, Map3k2, Samm50, Snf8, Ddx31, Pold1, Pabpc1, Terf1, Dolpp1, Tmem41b, Rpl23a, Gps1, Rbm14, Tprkb, Bud23, Ddx51, Zwilch, Rpl22l1, Dnlz,
Sec63, Rbmxl1, Mcmbp, Haus4, Nrbp1, Ddx21, Cog7, Med23, Vhl, Kpnb1, Cdan1, Dlst, Ints8, Cap1, Imp4, Cpsf6, Rtel1, Atp1b3, Top1, Ints7, Ddx41, Rps28, Nsun4, Snrpa1, Ddx39b,
Incenp, Wrap53, Cox6b1, Sdhb, Gpi1, Rad50, Polg, Lsm4, Rsl1d1, Snrpa, Lsm5, Rft1, Tmx2, Mrpl11, Dnajc11, Rad17, Cdc42, Ptpa, Med4, Zmat5, Elp5, Mrpl40, Nhp2, Atp2b1, Mrpl27,
Sart3, Psmd14, Mapk1, Polr2j, Tnpo3, Mrpl49, Pdrg1, Taf6, Mcm3, Rps26, Mtr, Dna2, Taf1a, Rtcb, Atp6ap1, Mrps16, Mcrs1, Fnta, Grpel1, Fermt2, Dph2, Srsf7, Ddost, Utp3, Ube2n,
Ppa2, Alg11, Rnpc3, Rrm1, Mrm2, Ndufa6, Dctn4, Nelfa, Ercc6l, Wdr77, Smarca5, Txnrd1, Hnrnpk, Tnpo1, Mrpl52, Cops5, Wdr55, Rbbp4, Ankrd49, Rps29, Orc6, Cltc, Csnk1a1, Txn2, Ndufaf3,
Ddx5, Pole, Nampt, Xrcc3, Npat, Wdr46, Pwp1, Myc, Rps15a, Eefsec, Ccnh, Capzb, Sdhaf2, Gosr2, Btaf1, Ccnq, Fau, Taf11, Ap2s1, Rtraf, Dnajc8, Dap3, Coq6, Rnf40, Igbp1,
Cog1, Nop14, Mdh2, Gtf2f2, Dhx37, Mrpl46, Pmpca, Smc5, Ticrr, Suco, Rpl31, Ndufs3, Clcc1, Ndufs5, Haus2, Mrps7, Elp2, Cars1, Sdhd, Rpl38, Afg2a, Brf2, Yipf5, Mob4, Trappc8,
Dld, Tars2, Med26, Mrpl53, Snapc2, Mettl1, Polr1f, Wbp11, Rpl37a, Elp6, Yeats4, Atp6v1f, Rabggta, Spdl1, Tbc1d10b, Sf3b2, Cdc23, Fdxr, Smndc1, Rpap2, Bcas2, Osbp, Atpaf2, Ska1, Snupn,
Mogs, Cox15, Gtf3c1, Mrpl28, Tsen15, Mtrf1l, Cox19, Lamtor2, Uqcr10, Pop7, Mbtps1, Cul2, Gtf3c3, Ppp1r7, Nucleolin, Nop9, Psmd2, Cenph, Mat2a, Fpgs, Rpl12, Guk1, Idi1, Eef1g, Kat5,
Gpx4, Snap23, Uqcrc1, Ebna1bp2, Polr1e, Atp5pf, Ndufv1, Mrpl18, Med12, Ndufb10, Gale, Nup107, Atp5pb, Cdc40, Zcchc9, Nfyc, Gpkow, Chp1, Ska3, Ndufa10, Pprc1, Taf12, Mrpl51, Kansl2, Mrps18a,
Ncaph2, Med22, Hspa8, Ddx52, Naa50, Pfdn6, Nsmce3, Znhit6, Rrp15, Urm1, Cept1, Rars2, Ndufa1, Cenpc1, Cmas, Atp5f1c, Ipo9, Tkt, Ppp1r11, Spcs2, Ccs, Ncapg, Tsfm, Cog5, Suds3,
Dmac1, Sdhc, Ccdc174, Foxred1, Ice1, Uqcc1, Mfn2, Psmb3, Mrpl2, Ddx27, Srcap, Gpaa1, Uqcrb, Rpf1, Gclc, Uri1, Mad2l2, Pdss2, Rps4x, Elob, Eaf1, Pcyt1a, Wars1, Nsmce1, Ska2,
Snrnp27, Dnaja3, Rplp1, Eef1e1, Lemd2, Coq8b, Slc25a51, Sp140l2, Cdc6, Rad51c, Med24, Rpl17, Atp5po, Rbm19, Zfp622, Bap1, Mcts1, Mrps35, Rtn4ip1, Rptor, Nol7, Tfdp1, Rpa2, Med17, Pi4kb,
Igf1r, Atl2, Ppp2r2a, Fastkd5, Usp36, Ndufaf6, Prkrip1, Ndufaf1, Atf4, Wdr25, Ctu2, Nop53, Stip1, Ola1, Med31, Slc4a7, Polr2b, Nxf1, Wee1, Cox5a, Leo1, Mrpl33, Rpa3, Rrp1, Ptbp1,
Tgif1, Yy1, Polrmt, Ssbp1, Rrs1, Pgls, Gtf3c4, Mrpl19, Rrp9, Pop1, Ppp1r15b, Hlcs, Haus6, Ndufs7, Ltv1, Utp20, Oxa1l, Rpl30, Mrps34, Rps8, Sars2, Rfc1, Rars1, Pdss1, Ints6,
Atp5f1e, Rpap1, Mrps22, Wnk1, Rpl7, Kif4, Cdk12, Srsf10, Alg6, Txnrd2, Mrpl34, Mrpl21, Coa6, Bop1, Ndufc1, Exoc4, Dync1i2, Pet100, Med18, Trappc13, Tcof1, Dctn2, Med27, Sf3b1, Zzz3,
Snip1, Polr3f, Taf1d, Mrps33, Tapt1, Rbbp5, Cs, Nutf2, Nob1, Hsp90ab1, Slc35a1, Emc8, Ndufaf7, Stil, Parn, Tent4b, Alg8, Ccnf, Lsm8, Nadk, Znhit2, Exoc3, Bola3, Trappc3, Adss2,
Zc3h8, Timmdc1, Cds2, Exosc1, Mrps18c, Gml, Coa3, Sp1, Anapc2, Supt3, Dhx38, Rab6a, Surf6, Dnttip2, Nkap, Mesd, Cog6, Ptar1, Ecsit, Sdha, Cand1, Cnot11, Atp6ap2, Naf1, Mrpl10,
Clptm1, Nom1, Rraga, Donson, Telo2, Nup62, Rdh11, Polr3d, Sbno1, Nckap1, Cnot10, Snrpc, Mybl2, Snrnp48, Pigs, Timm23, Tomm22, Slu7, Cactin, Smg6, Atp5me, Dnttip1, Vars1, Rrm2, Sap18,
Riok1, Ndufb5, Cirsr, Pcyt2, Esco2, Fam50a, Gtf2e1, Srp72, Eif4g2, Ccnt1, Nr1h2, Mrpl54, Mrto4, Mrpl30, Gbf1, Rragc, Puf60, Ints15, Rint1, Dbf4, Gtf3a, Tti1, Elp1, Slc30a9, Ogt,
Zbtb11, Srfbp1, Naa30, Gtf2e2, Lias, Elavl1, Twnk, Cenpt, Mcm10, Sub1, Cox11, Isca1, Glrx3, Ndufaf5, Ndufb4, Mrpl22, Lyrm4, Actr8, Serbp1, Htatsf1, Rnaseh1, Brap, Yju2b, Nolc1, Mtrr,
Nvl, Cox16, Kntc1, Ndufa5, Tfam, Ik, Sptssa, Gnl3l, Zcchc8, Polr3e, Espl1, Cmpk1, Gosr1, Mrpl50, Calr, Timm22, Pnn, Ndufv2, Rbm33, Nudcd1, Tra2b, Ccdc86, Snrpf, Vps35, Brca1,
Usp5, Ccdc12, Hccs, Ranbp1, Ipo7, Cyfip1, Alg5, Coa5, Coq7, Fsaf1, Dhx36, Srsf2, Dhx8, Nop56, Rad51d, Gpatch1, Shmt2, Gtf2a1, Fip1l1, Rev3l, Ncapg2, Ndufc2, Pdha1, Rpl26, Zc3h3,
Fam32a, Mtx1, Nup88, Taf10, Cog3, Coq2, Nedd1, Srrd, Metap2, Emc4, Alyref, Haus3, Uspl1, Tubgcp3, Ppil1, Cdk4, Gps2, Zcchc7, Atp6v1c1, Mgat1, Rpl37, Brd8, Pigk, Vdac1, Pinx1,
Cwc15, Rpl32, Cox18, Mims1, Nup153, Rpl6, Fkbpl, Yeats2, Mrps28, Rpl34, Cul1, Rplp0, Nop10, Ric8a, Btf3, Mrpl36, Ciao3, Pigu, Dux, Raf1, Supt7l, Urb2, Max, Azin1, Gemin2,
Chchd1, Lamtor1, Mettl17, Opa1, Abcb7, Rpl35, Larp4, Cdca8, Ndufb8, Slc7a6os, Odr4, Nsa2, Noa1, Nup54, Dctn3, Med10, Skic2, Stt3a, Vps4b, Rps17, Nup155, Pcf11, 43715, Cript, Gemin7,
Vma22, Tpr, Spout1, Pomp, Ccnl1, Anapc10, Eif2s2, Kif20a, Ccdc93, Foxm1, Taf3, Xrcc2, Nfyb, Gtf2f1, Thoc7, Zfp830, Nbn, Dcps, Ilk, Palb2, Zmat2, Derl2, Unc45a, Cenpu, Tsen34,
Recql4, Mrps10, Senp8, Gabpa, Osbpl11, Usp16, Parg, Hint1, Ndufaf4, Tmem208, Zfc3h1, Kansl3, Ddx23, Nsmce4a, Pi4ka, Nubpl, Uba5, Nrdc, Huwe1, Ndufaf8, Rbm17, Nudc, Ddx42, Esf1, Cherp,
Nkapd1, Srp68, Tiprl, Fam98b, Rps27a, U2surp, Mrpl16, Mroh2a, Cox10, Pop5, Mrpl14, Mrpl32, Prdm10, Hnrnpc, Nop16, Rpl36a, Zc3hc1, Atp5mf, Hnrnpf, Tbcc, Eif5b, Timm13, Mnat1, Hacd2, Lcmt1,
Dclre1b, Rps15, Srpk1, Ganab, Actr5, Lin54, Sprtn, Chmp2a, Cfdp1, Gnpnat1, Cd2bp2, Ell, Timm10, Snrnp35, Wtap, Chd4, Rbm28, Dnaja2, Slc1a5, Mterf3, Sp140, Anapc5, Inip, Sfswap, Aaas,
Eprs1, Gtf3c2, Tpt1, Vps72, BC005624, Rpl5, Ndufb2, Eny2, Tfap4, Pisd, Rnf4, Rbm7, Hnrnph1, Uqcc2, Timm9, Ugt1a1, Med21, Ccnd1, Atrip, Slc35a2, Trit1, Ncapd3, Znhit1, Chchd5, Vma12,
Cycs, Ube2g2, Tasor, Phf23, Lin9, Ing3, Ndufa11, Sec31a, Ier3ip1, Mpdu1, Ak6, Duxf3, Ccdc137, Chd8, Slc33a1, Acd, C1qbp, Rps27, Gar1, Sbpl, Ppp2r1a, Pdcl, Nsfl1c, Ints10, Kdm5a,
Mlst8, Pak2, Mterf4, H2bc18, Smarcb1, Gatc, Ess2, Tmem201, Rnf8, Ncaph, Ubc, Gadd45gip1, Emc3, Pkmyt1, Orc3, Banp, Reep5, Ankrd11, Fignl1, Kmt5a, Vps33a, Sltm, Ndufb6, Noc4l, Hmgcr,
Prpf40a, Rbm15, Dhx30, Vps18, Wac, Srm, Pkn2, Ptcd2, Nup133, Rpl18, Alg9, Ndufb3, Srp19, Cdca5, Armc10, Dpm2, Bnip1, Mafa, Bod1l, Atm, Arglu1, Tiparp, Sfpq, Psmg1, Gtf2h4,
Syvn1, Tarbp2, Brca2, Rps10, Mdc1, Setd2, Nufip1, Denr, Dicer1, Cenpk, Mideas, Pik3c3, Tgs1, Snrpb2, Fnbp4, Dpm3, Or5bb10, Micos10, Gphr, Sec62, Ehmt1, Coq5, Ptk2, Akirin2, Commd3,
Dppa5a, Carm1, Cdc20, Dph3, Get4, Rif1, Srsf3, Tipin, Ufc1, Ino80c, Gm9887, Kti12, Wdr4, Xrn1, Hk2, Aatf, Nol12, Pphln1, Commd2, Rps24, Znhit3, Mtx2, Spopfm3, Vkorc1l1, Cdc7,
Bltp1, Nagk, Chlsn, Ttc14, Tfip11, Slbp, Zfx, Ppih, Zcchc4, Naa10, Lig4, Hells, Ranbp2, Creld2, Polr2a, Mrgprd, Gak, Sumo2, Dda1, Pot1a, Rnf14, Smn1, Gcfc2, Rere, Xpr1,
Rnf168, H4c14, Rps18, Tcerg1, Vps16, Usp8, Map2k5, Xrcc6, Usp18, Mrpl9, Fastkd1, Usp9x, Cog4, Qdpr, Ufm1, Ppp1r2, Pcbp1, Dido1, Ndufb7, Ino80b, Zfp787, Fbxl18, Wwtr1, Gfer, Rps19bp1,
Rpl36al, Gemin8, Eloc, Ino80, Ssb, Clpp, Sephs1, Snu13, Kmt2b, Dph1, Ppp4r2, Caml, Mrps17, Eif1, Rpl29, Gcsh, Emc2, Fitm2, Sart1, Cnot1, Phip, Lamtor5, Kcna7, Haus8, Ube2d3,
Gm20939, Fosl1, Polr2m, Pola1, Sel1l, Nadk2, Washc5, Itgb1, Immt, Tmem167, Atp5pd, Srrt, Ngrn, Hira, Ufl1, Nasp, Smg8, Coq3, H2ac21, Eif3l, Msl1, Emc6, Slmap, Tecr, Prpf31,
Ipo5, Dusp12, Elovl1, Sp140l1, 2510009E07Rik, Brd4, Eif3j1, Gm5849, Metap1, Zbtb17, Ippk, Man1a2, Ankrd52, Hilpda, Eif3a, Klf5, Gm14496, Gm6408, Cers2, Ndufa9, Srsf5, Tmem126b, Luc7l2, Zc3h4, Ipo4,
Senp6, Mthfr, Lig3, Efr3a, Eif1a, Npm1, Rpp25l, Gm7104, Tdpoz3, Pex11b, Vps11, Rmi1, Zfp998, P2rx2, Uxs1, Mpi, Anapc13, Slc39a10, Mphosph8, Stt3b, Leng1, Srpra, Mcm3ap, Pitrm1, BC107364,
Sec61b, Elmo2, Iws1, Furin, Ep400, Ppm1g, Mtbp, Ppp1r35, Cwf19l1, Hbs1l, Rnaseh2b, Ubox5, H2bc27, Smad6, Ubp1, Vmn1r19, Sass6, Ost4, Or6ae1, Fancm, Mrps23, Acsf3, Sp110, Amd1, Cwc22,
Bloc1s3, Sugt1, Abcf1, Nyap1, Dcp1a, Taf8, Ndufa8, Miip, Slc25a32, Slc35b4, Rprd1b, Gmnn, Cep85, Exoc2, Srebf1, Fbxw11, Derl1, Nup188, Eif3k, Prpf18, Higd2a, Pyurf, Hectd1, Pus3, Mark3,
Psmf1, Zfp236, Cdt1, Nipbl, Gtf3c6, 1600014C10Rik, Alg12, Setdb1, Ostc, Mapre1, Rpl3, Git2, Acsl4, Chchd2, Slc25a37, Gle1

Cells: CT26 (Colonic Cancer Cell Line)
Setup: Timecourse, 17 Days
Phenotype: cell proliferation
